Muc2 "missense mutation (T2996C, Accession AJ511873) resulting i mouse GSE9913 sample 1053
Mus musculus, Enrichr library Gene Perturbations from GEO

Study: GSE9913
Set type: genes differentially expressed after knockdown, knockout, mutation or overexpression of the named gene
Resource: http://www.ncbi.nlm.nih.gov/geo/

Up-regulated or higher (350):
2200002D01Rik, 2610528J11Rik, Abracl, Acsl5, Actb, Actg1, Actn4, Actr3, Agpat2, Agr2, AI747448, Alas1, Anxa1, Anxa2, Anxa3, Anxa8, Ap3s1, Aqp4, Arf1, Arf4, Arl1, Arpc3, Arpc5, Atp12a, Atp5f1a,
Atp5f1b, Atp5f1d, Atp5mc1, Atp5mc3, Atp5me, Atp5mf, Atp5mk, Atp5pb, Atp5pf, Atp5po, Atp6v0e, AW112010, B2m, BC030870, BC094435, Bzw1, C1qbp, Cacybp, Calm1, Calml4, Calr, Capg, Capn2, Casp8, Ccdc71l,
Ccl8, Cd38, Cd74, Cdc42ep5, Cdkn1a, Cdx1, Cept1, Cfl1, Chchd1, Chchd10, Chchd2, Clca4a, Cldn3, Cldn7, Cldn8, Clic1, Clrn3, Cmpk1, Cope, Coro2a, Cox5a, Cox7a2, Coxfa4, Creld2, Csnk2b,
Ctsc, Cyc1, Cyp4f14, Ddx39a, Dnajb9, Dsc2, Dstn, Dynll1, Dynlt1a, Eif1, Eif4a1, Eif5a, Eno1b, Eno3, Erh, Ethe1, Fabp2, Fam3b, Fdps, Gale, Gapdh, Gbp2, Gdi2, Gm10053, Gm10221,
Gm10269, Gm12481, Gm13363, Gm16374, GM19420, Gm3150, Gm4076, Gm6788, Gm8225, Gm9790, Gmds, Gng12, Gng5, Golm1, Gprc5a, Gpx1, Gpx2, Gsta1, H2-Aa, H2-Eb1, H2-T7, H2ac23, H2az1, H3f5, Hao2,
Herpud1, Higd2a, Hint1, Hmgcs1, Hmgn2-ps1, Hsd11b2, Hsd17b12, Hsp90aa1, Hsp90b1, Hspa5, Hspa8, Hspd1, Hspe1, Id1, Idi1, Ido1, Ifi27l2a, Ifi47, Ifitm3, Ift172, Igh-VJ558, Igkv6-23, Igkv8-30, Iglc2, Igtp,
Iigp1, Irgm1, Jchain, Krt19, Krt20, Krt8, Lad1, Ldha, Lgals3, Lgals4, Lgals9, Litaf, LOC433053, LOC630855, Lpo, Lrp10, Lrrc59, Ly6a, Ly6c1, Lyz1, Lyz2, Magoh, Mal2, Manf, Mboat1,
Mcfd2, Mdh2, Mgat4c, Mgst1, Mid1ip1, Morf4l2, Ms4a8a, Msmo1, Myl7, Myo1a, Nars1, Nckap1, Ndufb11, Ndufb4c, Ndufb5, Ndufb6, Ndufb9, Ndufc1, Ndufc2, Nme1, Nme2, Nucb2, Oas1a, Oaz1-ps, Ostc,
P4hb, Pafah1b3, Pcbp1, Pcna, Pdcd10, Pde9a, Pdia3, Pfn1, Pgam1, Pgd, Pgk1, Pglyrp1, Phgr1, Phlda1, Pkm, Plac8, Plek2, Plp2, Plpp2, Pls1, Plxna1, Pof1b, Ppa1, Ppib, Ppp1ca,
Ppp1r14d, Prdx1, Prdx5, Prelid1, Psma2, Psma4, Psma7, Psmb10, Psmb3, Psmb4, Psmb7, Psmb8, Psmb9, Psmd14, Psmd6, Psme1, Psme2, Pxmp2, Pycard, RAB1, Rab11a, Rac1, Rack1, Ran, Reg3b,
Reg3g, Reg4, Retnlb, Ripk3, Rnaset2b, Rnh1, Rpl11, Rpl12, Rpl15, Rpl22, Rpl22l1, Rpl26, Rpl32, Rpl34, Rpl35, Rpl36al, Rpl41, Rplp0, Rps10, Rps15, Rps18, Rps18-ps6, Rps2, Rps25, Rps27a,
Rps27l, Rps3, Rps5, Rps7, S100a10, S100a11, S100a14, S100a16, S100a6, Samd9l, Sat1, Scd2, Scpep1, Sdc1, Sdcbp2, Sdhb, Sec23b, Sec61b, Sec61g, Septin5, Serp1, Serpinb1a, Sfn, Sh3bgrl3, Slc13a2,
Slc25a24, Slc35b1, Slc39a4, Slirp, Slpi, Smdt1, Smim15, Snrpd2, Snrpe, Snrpg, Snx3, Spcs1, Spink4, Sptssb, Sqle, Sqor, Sri, Ssr4, St6galnac6, Sult1b1, Sval1, Tax1bp3, Tbcb, Tfrc, Tgtp1,
Tkt, Tma7, Tmem50b, Tmem54, Tmprss2, Tmsb10, Tmsb4x, Tomm5, Tomm6, Tpi1, Tspo, Tuba4a, Txn1, Ubald2, Ube2c, Upp1, Uqcr11, Uqcrb, Uqcrc1, Uqcrc2, Uqcrfs1, Vasp, Vdac2, Vil1, Zg16

Down-regulated or lower (249):
1810065E05Rik, Abcb1a, Acta2, Actg2, Adh1, Adipoq, Amy2a4, Ang, Ang4, Aoc1, Appl2, Atp2b1, B4galnt2, Bkgd, Bmp2, Btg1, Ca1, Ca2, Ca3, Ca4, Cald1, Capzb, Cav1, Cbr1, Ccl6,
Cd24a, Cdh1, Cdhr2, Cdhr5, Ceacam10, Ceacam20, Cel, Cela1, Cela2a, Cela3b, Ces2c, Cfd, Chgb, Clca1, Clk1, Clps, Cnn1, Cox6a1, Coxfa4l3, Cpa1, Cpe, Crip1, Csrp1, Ctrb1, Ctrl,
Ctsl, Ctss, Cyp2c55, Cyp2c65, Dcn, Ddx17, Des, Dio1, Dmbt1, Dpt, Dusp1, Eef1a1, Efhd2, Eif2s3x, Eif4a2, Eppk1, Erbb3, Erdr1x, Ero1a, Fabp4, Fat1, Fcgbpl1, Fhl1, Filip1l, Flna,
Fth1, Ftl1, Fxyd4, Gas6, Gdpd1, Ggh, Gm10268, Gm10335, Gm10709, Gm1123, Gm16409, GM19558, Gm5485, Gm5526, Gpr15lg, Gsdmc, Gsdmc2, Gsdmc4, Gsn, Gvin5, H1f2, H2-D1, H2-K1, H2-Q2, H2-T23,
Hepacam2, Hexb, Higd1c, Hmgcs2, Hsd3b3, Hsd3b6, Hspb1, Ifi27l2b, Il18, Itm2b, Ivns1abp, Klk1, Klk1b9, Kpna2, Lamp1, Laptm4a, Lgals1, LOC100044627, LOC100503055, LOC100503721, Lpp, Ly6e, Lypd8, Lypd8l, Malat1,
Map1lc3a, Map1lc3b, MARC2, Mat2a, Mep1a, Mgp, Morf4l1, Morf4l1-ps1, Mptx1, Mt1, Mt2, Muc17, Muc2, Myh11, Myl6, Myl9, Mylk, Ndufa1, Neat1, Nptn, Nudt4, Nupr1, Nxpe4, Oat, Ogn,
Pabpc1, Pcbp2, Pcp4, Pdcd4, Pde5a, Pdzk1ip1, Pigr, Pnlip, Pnliprp1, Postn, Prdx6, Prom1, Prss2, Prss3b, Ptp4a2, Pttg1ip, Qdpr, Reg1, Retreg1, Rgs5, Rhob, Rnase1, Rnase4, Rnf186, Rpl13,
Rpl13a, Rpl18, Rpl23, Rpl27a, Rpl3, Rpl35a, Rpl37a, Rpl37rt, Rpl8, Rpl9, Rps21, Rps26, Rps27rt, Rps28, Rps29, Rps4x, Rps6-ps4, Rps8, Rps9, Rpsa, S100g, Saa1, Scin, Sectm1b, Selenbp1,
Selenop, Slc20a1, Slc25a20, Slc25a4, Slc26a2, Slc26a3, Slc35f5, Slc37a2, Slc40a1, Smtn, Snhg8, Sparcl1, Spink1, Sprr2a1, Sprr2a2, Srsf5, St3gal4, Sult1a1, Sult1d1, Sycn, Synm, Tagln, Tceal9, Tent5a, Tgm3,
Tgoln1, Tm4sf20, Tmt1b, Tns4, Tpm1, Tpm2, Tppp3, Tpt1, Trim2, Trpm6, Try5, Tsc22d1, Tspan13, Tspan3, Tuba1a, Txnip, Ubb-ps, Ubg, Ugdh, Ugt1a10, Vdac3, Vdr, Vip, Xist
